ZFP42 KD MOUSE GSE9978 CREEDSID GENE 1335 UP
Mus musculus (genes given as human orthologs), ChEA3 benchmark signatures

Content: genes that go up after a single transcription factor is knocked out, knocked down or overexpressed (GEO study)

Genes (323):
AARD, ABCE1, ABCG2, ABT1, ACTL6A, AGGF1, AIMP2, AK4, ANAPC10, AP1B1, AP3S1, APRT, ARCN1, ARL6IP1, ARPC2, ASAH1, ASNS, ATAD3A, ATF1, ATP1B3, ATP5MC3, ATP5MF, ATP5PD, ATP5PF, AVPI1,
BCAP31, BCAT1, BIRC5, BMP4, BMS1, BUD31, C1QBP, CACYBP, CALCOCO2, CALM2, CBR4, CCNB1, CCT3, CCT5, CD9, CDC20, CDC5L, CDYL2, CEP55, CFDP1, CHCHD4, CHORDC1, CIAO2B, CKAP2, CKS2,
CLNS1A, CLP1, COMMD5, COX4I1, COX5A, COX6A1, COX6B1, COX6C, COXFA4, CRIPTO, CSDE1, CSE1L, CSRP2, CSTF2T, CTNNAL1, CYCS, DAZAP1, DCAF13, DDX1, DEK, DHX15, DHX16, DIS3, DNAJC7, DNAJC8,
DNTTIP2, DPPA2, DPPA4, DPY30, E2F5, EED, EID2, EIF1AD, EIF2S2, EIF3D, EIF3E, EIF4A2, EIF4A3, EIF4E2, ESRRB, EZH2, F2RL1, FAU, FBL, FBXO15, FDX1, FEN1, FKBP3, FKBP6, FYRD1,
G3BP2, GABARAPL2, GARS1, GCSH, GET3, GINS4, GJB3, GLUD1, GTF2B, GTF2H1, HACD2, HAT1, HAX1, HEATR3, HMMR, HNRNPA1, HNRNPA2B1, HNRNPK, HNRNPU, HSD17B12, HSP90AA1, HSPA5, HSPA9, HSPB1, IARS1,
IFITM2, JARID2, JPT2, KARS1, KDM3A, KIF22, KPNA2, L1TD1, LAMP1, LAPTM4A, LARS1, LEO1, LMNB1, LONRF1, LRRC59, LSM3, MAGEB16, MAK16, MANBA, MCM2, MCM7, MCTS2, MDH1, MEST, MORC1,
MORF4L1, MPHOSPH6, MREG, MRFAP1, MRPL12, MRPL22, MRPL23, MRPL28, MRPL39, MSH6, MT2A, MYL11, NAA38, NACA, NANOG, NCAPH, NDUFA1, NDUFA12, NDUFA8, NDUFV2, NFATC2IP, NIFK, NINL, NME1, NME2,
NMT1, NOB1, NOCT, NOP10, NOP14, NOP56, NOP58, NR0B1, NSFL1C, NUDCD2, NUDT21, NUP107, NUP37, NUP88, OAZ1, ORC6, OSER1, PAIP2, PCNA, PDHA1, PEX13, PFN1, PGAP2, PGLS, PIK3CD,
PLRG1, PNO1, POMP, PPA1, PPIA, PPP2CA, PPP2R1A, PRMT1, PRPF8, PRPS1, PSMA2, PSMA3, PSMA5, PSMA7, PSMB7, PSMC2, PSMC5, PSMD12, PTBP1, PTTG1, QDPR, RAB1A, RAB5A, RAB5C, RABGGTB,
RAD21, RAD51, RAMAC, RANBP1, RARS1, RBBP7, RBM45, RBM8A, RBMXL1, RBPJ, RCL1, RDM1, RHEBL1, RNF187, RNF4, RNF7, RPA1, RPL10A, RPL14, RPL23A, RPL26, RPL3, RPL32, RPL39L, RPL6,
RPN1, RPS25, RPS5, RPS8, RRM2, RSL1D1, RUVBL2, SAP30, SEC61G, SENP3, SET, SF3B5, SHCBP1, SIRT1, SKP1, SLC25A20, SLC25A4, SLC25A5, SLC2A3, SMARCA5, SMARCAD1, SMU1, SNAP47, SNHG3, SNHG6,
SNHG8, SNRPA1, SNRPD2, SNRPD3, SNRPN, SNU13, SNX2, SOCS3, SOD2, SPP1, SRSF5, STMN1, SUCLG1, SWI5, TARDBP, TBCA, TCERG1, TCP1, TDH, TDP2, TEX10, TFG, TFPI, TIMM10, TIMM23,
TIPIN, TMEM64, TOMM5, TOPORS, TRIM25, TUSC3, UBE2A, UBE2C, UBR5, UCHL3, UPP1, UQCR10, UQCRB, URB2, USP1, USP39, USPL1, UTP3, VBP1, VDAC3, XPNPEP1, YWHAH, ZMYM1
